# CPC001 HCC515 24H-ftt-10.0

Organism: Homo sapiens
Source: Enrichr library LINCS L1000 Chem Pert
Set type: genes differentially expressed after treatment with a drug or compound
Resource: https://clue.io/

Up-regulated or higher (125):
- MOG (myelin oligodendrocyte glycoprotein)
- CYP2E1 (cytochrome P450 family 2 subfamily E member 1)
- SOS2 (SOS Ras/Rho guanine nucleotide exchange factor 2)
- ALG12 (ALG12 alpha-1,6-mannosyltransferase)
- VEGFA (vascular endothelial growth factor A)
- IGHM (immunoglobulin heavy constant mu)
- MAP2K3 (mitogen-activated protein kinase kinase 3)
- CAST (calpastatin)
- ALG8 (ALG8 alpha-1,3-glucosyltransferase)
- ITGB1BP1 (integrin subunit beta 1 binding protein 1)
- SFRP1 (secreted frizzled related protein 1)
- SYT11 (synaptotagmin 11)
- LMO4 (LIM domain only 4)
- INF2 (inverted formin 2)
- ATP6V0E1 (ATPase H+ transporting V0 subunit e1)
- NPHP4 (nephrocystin 4)
- EI24 (EI24 autophagy associated transmembrane protein)
- ITGBL1 (integrin subunit beta like 1)
- TJAP1 (tight junction associated protein 1)
- CTSE (cathepsin E)
- TBC1D1 (TBC1 domain family member 1)
- IREB2 (iron responsive element binding protein 2)
- TBX10 (T-box transcription factor 10)
- MAU2 (MAU2 sister chromatid cohesion factor)
- FBXO24 (F-box protein 24)
- YME1L1 (YME1 like 1 ATPase)
- LMNB2 (lamin B2)
- PRKX (protein kinase cAMP-dependent X-linked catalytic subunit)
- HAVCR1 (hepatitis A virus cellular receptor 1)
- TAPBPL (TAP binding protein like)
- OSBPL7 (oxysterol binding protein like 7)
- P2RY2 (purinergic receptor P2Y2)
- TGM2 (transglutaminase 2)
- TCP10L3 (t-complex 10 like 3 (pseudogene))
- NPRL3 (NPR3 like, GATOR1 complex subunit)
- CRTAP (cartilage associated protein)
- IGHMBP2 (immunoglobulin mu DNA binding protein 2)
- FLNA (filamin A)
- PMP22 (peripheral myelin protein 22)
- WNT6 (Wnt family member 6)
- TSKU (tsukushi, small leucine rich proteoglycan)
- CDC14B (cell division cycle 14B)
- FOXM1 (forkhead box M1)
- SYT1 (synaptotagmin 1)
- DUSP7 (dual specificity phosphatase 7)
- KERA (keratocan)
- SYTL2 (synaptotagmin like 2)
- APMAP (adipocyte plasma membrane associated protein)
- GSAP (gamma-secretase activating protein)
- ARSD (arylsulfatase D)
- KLHL35 (kelch like family member 35)
- SPICE1 (spindle and centriole associated protein 1)
- NFKBIB (NFKB inhibitor beta)
- BTF3P11 (basic transcription factor 3 pseudogene 11)
- MLEC (malectin)
- MARS1 (methionyl-tRNA synthetase 1)
- PRR16 (proline rich 16)
- ECEL1 (endothelin converting enzyme like 1)
- CDH3 (cadherin 3)
- TIMP3 (TIMP metallopeptidase inhibitor 3)
- IL16 (interleukin 16)
- WSB1 (WD repeat and SOCS box containing 1)
- PTPN21 (protein tyrosine phosphatase non-receptor type 21)
- NPR1 (natriuretic peptide receptor 1)
- CPOX (coproporphyrinogen oxidase)
- NPM1 (nucleophosmin 1)
- ACD (ACD shelterin complex subunit and telomerase recruitment factor)
- B3GNT1
- NPBWR2 (neuropeptides B and W receptor 2)
- PSMF1 (proteasome inhibitor subunit 1)
- CDK7 (cyclin dependent kinase 7)
- KRT5 (keratin 5)
- AASS (aminoadipate-semialdehyde synthase)
- NPR2 (natriuretic peptide receptor 2)
- LGR4 (leucine rich repeat containing G protein-coupled receptor 4)
- IFT122 (intraflagellar transport 122)
- HNRNPDL (heterogeneous nuclear ribonucleoprotein D like)
- STK17A (serine/threonine kinase 17a)
- SLC25A4 (solute carrier family 25 member 4)
- CDK10 (cyclin dependent kinase 10)
- BAZ2A (bromodomain adjacent to zinc finger domain 2A)
- PATJ (PATJ crumbs cell polarity complex component)
- MPZL1 (myelin protein zero like 1)
- LOC100499177
- GAPDH (glyceraldehyde-3-phosphate dehydrogenase)
- TM4SF1 (transmembrane 4 L six family member 1)
- LMX1B (LIM homeobox transcription factor 1 beta)
- TAX1BP1 (Tax1 binding protein 1)
- CCDC30 (coiled-coil domain containing 30)
- DNMT1 (DNA methyltransferase 1)
- MRM2 (mitochondrial rRNA methyltransferase 2)
- IER3 (immediate early response 3)
- KDM4A (lysine demethylase 4A)
- PIP4K2A (phosphatidylinositol-5-phosphate 4-kinase type 2 alpha)
- P2RY13 (purinergic receptor P2Y13)
- HLA-DRA (major histocompatibility complex, class II, DR alpha)
- TAFAZZIN (tafazzin, phospholipid-lysophospholipid transacylase)
- LGALS8 (galectin 8)
- NASP (nuclear autoantigenic sperm protein)
- ASB4 (ankyrin repeat and SOCS box containing 4)
- CCND2 (cyclin D2)
- GTPBP8 (GTP binding protein 8)
- XPNPEP1 (X-prolyl aminopeptidase 1)
- NQO2 (N-ribosyldihydronicotinamide:quinone dehydrogenase 2)
- ATP2A3 (ATPase sarcoplasmic/endoplasmic reticulum Ca2+ transporting 3)
- GRB7 (growth factor receptor bound protein 7)
- KCNJ14 (potassium inwardly rectifying channel subfamily J member 14)
- SNX11 (sorting nexin 11)
- RFX1 (regulatory factor X1)
- LY75 (lymphocyte antigen 75)
- DTNA (dystrobrevin alpha)
- LGI2 (leucine rich repeat LGI family member 2)
- MAGI1 (membrane associated guanylate kinase, WW and PDZ domain containing 1)
- PPP1R14B (protein phosphatase 1 regulatory inhibitor subunit 14B)
- CD163 (CD163 molecule)
- SIGLEC8 (sialic acid binding Ig like lectin 8)
- ITPK1 (inositol-tetrakisphosphate 1-kinase)
- KBTBD11 (kelch repeat and BTB domain containing 11)
- FERMT2 (FERM domain containing kindlin 2)
- IFT81 (intraflagellar transport 81)
- TM9SF1 (transmembrane 9 superfamily member 1)
- ITPR1 (inositol 1,4,5-trisphosphate receptor type 1)
- ABHD6 (abhydrolase domain containing 6, acylglycerol lipase)
- ADRA1A (adrenoceptor alpha 1A)
- ENPP1 (ectonucleotide pyrophosphatase/phosphodiesterase 1)

Down-regulated or lower (77):
ABCC3, ACACB, ACO2, ADAMTS7, AKAP1, AKR1C1, AP1M2, APEH, APOC4, ARFGEF1, ARHGAP35, ASGR2, ASMT, ATF4, ATP2C1, ATP4A, ATP6V1D, ATP6V1E1, ATXN7L1, B9D2, BABAM2, BCAT1, BCLAF1, BEX4, BTC,
CADM4, CALU, CASP10, CBFA2T2, CHRNA3, CIB2, CLDN7, CLPP, COL11A2, CTBP2, DICER1, DLEC1, DPYD, DSCR4, EBAG9, EBF2, EDEM2, EGFR, EHMT1, ERBB3, ESS2, EVA1B, EXT2, FDFT1, FGFR2,
FOXD2, FXYD6, GABRA4, GAPDH, GOLGB1, GPRASP3, HFE, HMGN2, HTR3A, IGFBP2, LST1, NALF2, NOP14-AS1, NTRK2, NUP133, NXT1, PGRMC1, PRKACA, PSMB10, SCARB1, SLC25A16, TOP2A, YJU2, ZNF287, ZNF821,
ZNF862, ZNF91
